# LJP006 HS578T 24H-saracatinib-0.37

Organism: Homo sapiens
Source: Enrichr library LINCS L1000 Chem Pert
Set type: genes differentially expressed after treatment with a drug or compound
Resource: https://clue.io/

Up-regulated or higher (53):
- CYB561 (cytochrome b561)
- NEFH (neurofilament heavy chain)
- PTPRO (protein tyrosine phosphatase receptor type O)
- N4BP2L1 (NEDD4 binding protein 2 like 1)
- OBSL1 (obscurin like cytoskeletal adaptor 1)
- ANPEP (alanyl aminopeptidase, membrane)
- PPL (periplakin)
- PTGDS (prostaglandin D2 synthase)
- NDP (norrin cystine knot growth factor NDP)
- ENPP2 (ectonucleotide pyrophosphatase/phosphodiesterase 2)
- SPP1 (secreted phosphoprotein 1)
- DCLK1 (doublecortin like kinase 1)
- QPRT (quinolinate phosphoribosyltransferase)
- PLTP (phospholipid transfer protein)
- PNMA1 (PNMA family member 1)
- CHRDL1 (chordin like 1)
- COQ8A (coenzyme Q8A)
- LY96 (lymphocyte antigen 96)
- TXNIP (thioredoxin interacting protein)
- PSMB8 (proteasome 20S subunit beta 8)
- PDGFRA (platelet derived growth factor receptor alpha)
- DLK1 (delta like non-canonical Notch ligand 1)
- CTSB (cathepsin B)
- ABAT (4-aminobutyrate aminotransferase)
- POLE2 (DNA polymerase epsilon 2, accessory subunit)
- NR2F2 (nuclear receptor subfamily 2 group F member 2)
- TLE1 (TLE family member 1, transcriptional corepressor)
- TMT1A (thiol methyltransferase 1A)
- APOD (apolipoprotein D)
- CEBPD (CCAAT enhancer binding protein delta)
- CLU (clusterin)
- BTN3A2 (butyrophilin subfamily 3 member A2)
- ZNF395 (zinc finger protein 395)
- TGFBR2 (transforming growth factor beta receptor 2)
- LY6E (lymphocyte antigen 6 family member E)
- GLUL (glutamate-ammonia ligase)
- GSN (gelsolin)
- TRIB2 (tribbles pseudokinase 2)
- ARL4C (ARF like GTPase 4C)
- GPM6B (glycoprotein M6B)
- PTN (pleiotrophin)
- SELENOP (selenoprotein P)
- CFD (complement factor D)
- MAFB (MAF bZIP transcription factor B)
- TFAP2A (transcription factor AP-2 alpha)
- KLHL21 (kelch like family member 21)
- MATN2 (matrilin 2)
- IFITM1 (interferon induced transmembrane protein 1)
- LAPTM4B (lysosomal protein transmembrane 4 beta)
- TGFBR3 (transforming growth factor beta receptor 3)
- CHI3L1 (chitinase 3 like 1)
- A2M (alpha-2-macroglobulin)
- MTSS1 (MTSS I-BAR domain containing 1)

Down-regulated or lower (52):
- ALDH3A1 (aldehyde dehydrogenase 3 family member A1)
- RGS1 (regulator of G protein signaling 1)
- SIK1 (salt inducible kinase 1)
- GREM1 (gremlin 1, DAN family BMP antagonist)
- IL1A (interleukin 1 alpha)
- PLCB4 (phospholipase C beta 4)
- FAS (Fas cell surface death receptor)
- SLC4A4 (solute carrier family 4 member 4)
- PODXL (podocalyxin like)
- SDC1 (syndecan 1)
- TPM1 (tropomyosin 1)
- PFKFB3 (6-phosphofructo-2-kinase/fructose-2,6-biphosphatase 3)
- ID1 (inhibitor of DNA binding 1)
- CYTH1 (cytohesin 1)
- UCHL1 (ubiquitin C-terminal hydrolase L1)
- IFRD2 (interferon related developmental regulator 2)
- MAP7 (microtubule associated protein 7)
- ATP1B1 (ATPase Na+/K+ transporting subunit beta 1)
- CCL20 (C-C motif chemokine ligand 20)
- SULF1 (sulfatase 1)
- MALL (mal, T cell differentiation protein like)
- CCND1 (cyclin D1)
- NEBL (nebulette)
- INHBA (inhibin subunit beta A)
- OLR1 (oxidized low density lipoprotein receptor 1)
- THBS1 (thrombospondin 1)
- CSRP2 (cysteine and glycine rich protein 2)
- CEACAM5 (CEA cell adhesion molecule 5)
- PDLIM5 (PDZ and LIM domain 5)
- SLC7A11 (solute carrier family 7 member 11)
- RGS5 (regulator of G protein signaling 5)
- ID3 (inhibitor of DNA binding 3)
- CXCL3 (C-X-C motif chemokine ligand 3)
- IER3 (immediate early response 3)
- H2AZ2 (H2A.Z variant histone 2)
- STK38L (serine/threonine kinase 38 like)
- MFAP5 (microfibril associated protein 5)
- HLA-DQA1 (major histocompatibility complex, class II, DQ alpha 1)
- MET (MET proto-oncogene, receptor tyrosine kinase)
- CXCL5 (C-X-C motif chemokine ligand 5)
- NRG1 (neuregulin 1)
- TES (testin LIM domain protein)
- LIMCH1 (LIM and calponin homology domains 1)
- SERPINE1 (serpin family E member 1)
- BMP2 (bone morphogenetic protein 2)
- KRT7 (keratin 7)
- EDN1 (endothelin 1)
- TFPI2 (tissue factor pathway inhibitor 2)
- HBEGF (heparin binding EGF like growth factor)
- CYP1B1 (cytochrome P450 family 1 subfamily B member 1)
- SLC25A4 (solute carrier family 25 member 4)
- SERPINB9 (serpin family B member 9)
